Diphenylbenzo[g]quinoxaline-5,10 GSE73710 mcf7:478
Homo sapiens, Enrichr library MCF7 Perturbations from GEO

Study: GSE73710
Set type: genes differentially expressed in MCF7 cells after a perturbation
Resource: http://www.ncbi.nlm.nih.gov/geo/

Up-regulated or higher (357):
ABCC2, ABL2, ACSL4, ADM, ADORA2B, ADPRM, AEN, AFF4, AIRIM, AKIRIN2, ALOXE3, AMIGO2, AMOTL2, ANGPTL4, ANKRD1, ANXA1, AOC2, APOBEC3B, AREG, ARG2, ARHGAP29, ARL14, ASNS, ATF3, ATF4,
ATXN1, AVPI1, BATF, BBC3, BCL10, BCL2L11, BHLHE40, BIRC3, BLNK, BLZF1, BNIP1, BRD2, BRIP1, BTG1, BTG2, C3orf52, CAMTA1, CAV1, CAV2, CCDC59, CCN1, CCN2, CCNB1IP1, CCNK, CCNL1,
CD55, CDC37L1, CDK7, CDKN1A, CDKN2AIP, CDR2, CEBPB, CEBPG, CEP135, CGA, CHAC1, CHIC2, CITED2, CLCF1, CLDN1, CLDND1, CLK1, COQ10B, CPAP, CREM, CRIM1, CSGALNACT2, CSRP2, CXCL8, CXCR4,
CYP1A1, CYP4F11, DDIT3, DDX10, DEFB1, DIAPH3, DKK1, DMTF1, DNAJB1, DNAJB4, DNAJB9, DNMBP, DUSP1, DUSP10, DUSP14, DUSP4, DUSP5, DUSP6, DUSP8, EDN1, EDRF1, EGR1, EGR2, EGR3, EGR4,
EIF1, EMP1, EPHA2, EPPK1, ETS2, F2RL1, FAS, FERMT2, FHL2, FILIP1L, FLCN, FOS, FOSB, FOSL1, FOSL2, FOXA1, GABARAPL3, GABPB1, GADD45A, GADD45B, GADD45G, GATA6, GBP1, GBP2, GCLC,
GCLM, GDF15, GEM, GMEB1, GNA13, GNAI1, GNPDA1, GOLT1B, GPR87, GRIN2C, HBEGF, HERPUD1, HMGCS1, HMOX1, HSPA13, HSPA1B, HSPA6, HSPBAP1, ID1, ID2, ID2B, IER5, IFRD1, IKZF5, IL18,
IL6, ING3, INKA2, INSIG1, IRS2, ISG20, ITGA2, IVL, JAG1, JUN, JUND, KAT5, KATNBL1, KDM6A, KLF10, KLF11, KLF2, KLF4, KLF6, KLHL24, LAMP3, LCP1, LIF, LINS1, LIPT1,
LOC100287515, LOC100505584, MADCAM1, MAFF, MAFG, MAP1B, MAP2, MAP3K14, MAPKBP1, MDM2, MDM4, MITF, MMP10, MMP13, MORC3, MSMO1, MT1E, MT1F, MT1G, MT1H, MT1HL1, MT1X, MT2A, MT4, MYC,
NEDD9, NFIL3, NGFR, NOCT, NPC1, NR4A1, NR4A2, NR4A3, NUAK1, NUAK2, NUPR1, OSER1, OSGIN1, OXTR, PALLD, PAWR, PAX9, PDCL3P4, PDLIM5, PELI1, PER1, PHKG1, PHLDA1, PHLDA3, PI4K2A,
PIGA, PIM1, PLAUR, PLEK2, PLK3, PLS3, PMAIP1, POLR3D, PPM1D, PPP1R15A, PPP4R3A, PRELID3A, PRKAB1, PRKAB2, PTGER4, PTHLH, PTP4A1, PTPN21, PXDC1, RAB23, RAB32, RABGGTB, RELB, RGCC, RGPD5,
RGS2, RGS20, RIT1, RLF, RND1, RND3, RNF19A, RNF19B, RNF39, RORA, RRAGD, RSL24D1, RSRC2, SAMD4A, SAT1, SCG2, SCG5, SCHIP1, SCML1, SDCBP, SERPINB8, SERPINE1, SESN1, SIAH1, SINHCAF,
SIRT1, SLC12A6, SLC20A1, SLC20A2, SLC30A1, SLC35F5, SLC36A1, SLC38A2, SLC7A11, SNAI2, SNX16, SOCS2, SOWAHC, SPRR1B, SPRY2, SRF, STC2, STK17A, STK17B, STK38L, STX12, STYK1, SUSD6, SYTL2, TAF1A,
TAF1D, TBPL1, TCIM, TEP1, TES, TFPI2, TGFB2, THBS1, TIGAR, TIPARP, TM4SF1, TMA16, TMEM158, TNFAIP3, TNFRSF10B, TNFRSF11B, TNFRSF12A, TNFRSF21, TNFSF9, TRAPPC2, TRIB1, TRIB3, TUFT1, TXNIP, TXNRD1,
UBAP1, UBE2H, UPP1, USP36, USPL1, UTP25, VEGFA, WDR47, WEE1, WWTR1, YRDC, YTHDC1, ZBTB10, ZBTB43, ZFAND5, ZNF140, ZNF16, ZNF165, ZNF202, ZNF23, ZNF239, ZNF274, ZNF365, ZNF419, ZNF451,
ZNF473, ZNF778, ZNF93, ZNHIT6, ZRSR2P1, ZYX, ZZZ3

Down-regulated or lower (243):
ABCC4, ADAMTSL3, ADD3, AGAP1, AGL, ANK3, ANP32A-IT1, APPL1, AR, ARB2A, ARHGAP11A, ARID3A, ARRB1, ASH1L, ASPM, ATP6V0A4, ATP7A, ATR, AURKA, B3GNT1, BAMBI, BCAS1, BCL11B, BCL9, BMPR1A,
BORA, BRINP3, BTBD8, BUB1B, C14orf132, C1orf21, CACNA1D, CASKIN2, CBFA2T3, CCNB1, CCNF, CDC20, CDH11, CDH18, CDKN2C, CENPE, CENPF, CENPI, CEP192, CEP70, CERK, CFAP44, CHD4, CIT, COL4A5,
CREB3L2, CRYBG1, CTNND2, CYP4B1, DACH1, DCP2, DENND1B, DENND5B, DFFB, DIAPH2, DIP2C, DLG5, DLGAP5, DMXL1, DNMT3B, DOCK4, DRD1, DYNC2H1, DYRK2, DZIP3, EFNA4, EGLN3, EHBP1L1, ELF3, EOGT,
EPHA4, EPN3, ESPL1, FIG4, FRAT1, FRAT2, FRMD4A, FZD2, GABRP, GHR, GLCE, GOLGA3, GPER1, GRAMD1C, GREB1, GRTP1, GSE1, GTF2IP1, GTSE1, H2AJ, H2BC8, HCAR3, HDAC4, HELLS, HERC2,
HHEX, HIRA, HMMR, HNRNPH3, HOXA1, HOXA5, HOXC13, HOXC6, HTT, IFT70A, INAVA, IRF2, JADE2, KCNS3, KCNV1, KIF11, KIF14, KIF16B, KIF1B, KIF20A, KIF20B, KIFC1, LAMA5, LAMB2, LBR,
LGR4, LHX1, LINC00342, LINC00597, LLGL2, LOC100287590, LOC100506076, LOC100510692, LRBA, MAFB, MAVS, MBD4, MEIS1, MEIS2, MKI67, MPHOSPH9, MPPED2, MRTFB, MSH2, MUM1, MYCBP2, MYH10, MYO1D, NACC2, NAV2,
NBEA, NCAPD2, NDC80, NDST4, NR2F1, NRTN, NT5DC2, OTUB2, P2RY2, PAK6, PATJ, PBX1, PER3, PEX11A, PIAS3, PIEZO1, PIK3C2B, PIK3R1, PIK3R3, PITX2, PLGLA, PMS1, PPP1R3D, PRKCD, PRR15L,
PSD3, PSRC1, RAB20, RAB26, RAC3, RANBP6, RERGL, RHOBTB1, ROBO1, RPA4, RPGRIP1L, RWDD2A, SAP130, SCAPER, SEMA4C, SETD1B, SGCG, SGSM2, SLC12A5, SLC25A12, SLC4A8, SLIT2, SOBP, SORL1, SOX12,
SOX2, SOX9, SRGAP2, STARD13, STON1, SULF1, SUOX, SYNE1, SYNE2, TBL1XR1, TCHH, TDRD7, TENM3, TGIF2, TJP3, TNKS2, TNRC6B, TNS3, TOGARAM1, TP53BP1, TPTE, TPX2, TRAK2, TRIB2, TRMT1L,
TROAP, TRPS1, TULP4, UNC5C, USP13, USP9X, UST, VANGL1, WDR7, WNT2B, ZFTA, ZHX2, ZMIZ1, ZMYM3, ZNF107, ZNF248, ZNF512B, ZNF625
